Organism: Homo sapiens
Source: Harmonizome dataset LINCS L1000 CMAP Chemical Perturbation Consensus Signatures
Set type: small molecule perturbation
Association: gene-small molecule associations by differential expression of gene following small molecule perturbation
Measurement: gene expression by L1000 assay

Increased expression (45):
- DFFA (DNA fragmentation factor subunit alpha)
- ESR2 (estrogen receptor 2)
- SRC (SRC proto-oncogene, non-receptor tyrosine kinase)
- AOC4P (amine oxidase copper containing 4, pseudogene)
- APOBEC1 (apolipoprotein B mRNA editing enzyme catalytic subunit 1)
- MATK (megakaryocyte-associated tyrosine kinase)
- GNB3 (G protein subunit beta 3)
- ACP6 (acid phosphatase 6, lysophosphatidic)
- PCDHB13 (protocadherin beta 13)
- OR1F1 (olfactory receptor family 1 subfamily F member 1)
- ATP7A (ATPase copper transporting alpha)
- TMEM260 (transmembrane protein 260)
- PRSS23 (serine protease 23)
- VGF (VGF nerve growth factor inducible)
- KCNA5 (potassium voltage-gated channel subfamily A member 5)
- CCL15 (C-C motif chemokine ligand 15)
- CHM (CHM Rab escort protein)
- WNT5A (Wnt family member 5A)
- DEFA5 (defensin alpha 5)
- CXCR1 (C-X-C motif chemokine receptor 1)
- SLC23A2 (solute carrier family 23 member 2)
- BIRC7 (baculoviral IAP repeat containing 7)
- TBX19 (T-box transcription factor 19)
- PTCD3 (pentatricopeptide repeat domain 3)
- ZBTB38 (zinc finger and BTB domain containing 38)
- PHB1 (prohibitin 1)
- HP1BP3 (heterochromatin protein 1 binding protein 3)
- ADAM28 (ADAM metallopeptidase domain 28)
- PSMF1 (proteasome inhibitor subunit 1)
- PIAS3 (protein inhibitor of activated STAT 3)
- IGSF9B (immunoglobulin superfamily member 9B)
- EDAR (ectodysplasin A receptor)
- NFKBIE (NFKB inhibitor epsilon)
- ADGRL3 (adhesion G protein-coupled receptor L3)
- KCNQ1DN (KCNQ1 downstream neighbor)
- RNMT (RNA guanine-7 methyltransferase)
- VPS72 (vacuolar protein sorting 72 homolog)
- TMEM8B (transmembrane protein 8B)
- MIIP (migration and invasion inhibitory protein)
- NEURL1 (neuralized E3 ubiquitin protein ligase 1)
- KRT38 (keratin 38)
- GADD45B (growth arrest and DNA damage inducible beta)
- HPS1 (HPS1 biogenesis of lysosomal organelles complex 3 subunit 1)
- PMF1 (polyamine modulated factor 1)
- TRPA1 (transient receptor potential cation channel subfamily A member 1)

Decreased expression (43):
CYCS, TRMT44, NEB, NVL, MDH2, LRRC8E, COL10A1, EXO1, THPO, ZC3H3, PLEKHA8P1, GGCT, CLDN7, NRAP, LRRFIP1, PTH1R, NXPH4, NCK2, KATNA1, TBC1D9, OPLAH, ASPN, SLC22A8, SLC5A12, PPIEL,
ZNF205-AS1, CCR6, KDM4A, PLCL1, AEBP1, CFAP46, ACAT1, ACTA2, RFX5, CD27, HOXC6, EMX1, USP13, SLC12A1, ENOX1, S100A14, RAPGEF5, TRDN

Set: BRD-K79861274
